Gene set: Brucella suis (strain 1330)_mouse_macrophage cells_GDS4432_microbe:155
Species: Mus musculus
Database: Enrichr library Microbe Perturbations from GEO
Study: GDS4432
Set type: genes differentially expressed after infection
Resource: http://www.ncbi.nlm.nih.gov/geo/

Up-regulated or higher (300):
1810064F22Rik, Mir99ahg, 2900046D03Rik, Zfp983, 4930428O21Rik, 4930444F02Rik, 4930524B15Rik, Tmem269, 4930564B12Rik, 4932432N04Rik, 4933415A04Rik, 4933421D24Rik, 4933436E23Rik, 5330425B07Rik, 5330430B06Rik, Mirt1, 8030456M14Rik, 9230112J17Rik, A330001L22Rik, AA511254, AA986695, Acacb, Acer2, Acot13, Acot9,
Adam33, Adm, Ado, Ahcy, Ahi1, AI316844, AI429363, Akr1c19, Aldh16a1, Amy2a4, Anapc2, Anapc4, Ankef1, Ap4b1, Apba3, Apoa4, Apoc2, Arf2, Arl4a, Arrdc2, Asxl3, Atosb, Atraid, AU015791, AU022434,
AU044856, Avil, B4galt7, Bambi, BB031773, BC031181, Bdkrb2, Bend6, Bex2, Bok, Brd2, C030040A22Rik, C1qtnf12, C3, C330006P03Rik, C330024D21Rik, Gm36723, Cartpt, Cavin3, Cbx4, Ccdc163, Ccdc32, Ccnd1, Ccrl2, Cct2,
Cct6b, Cd160, Cd69, Cd72, Cdh7, Cdk19, Cdk3, Cdkn1b, Cdkn1c, Cers2, Chia1, Chrnb2, Cibar1, Cks1b, Cldn11, Cldn7, Clec4g, Cln3, Clxn, Col11a2, Creg1, Csmd2, D2Ertd112e, D2Ertd239e, D4Ertd199e,
Snhg14, Dcaf12l1, Dcun1d2, Dhx40, Dock4, Dpp10, Drg2, Dusp16, Dvl1, Dysf, E030030I06Rik, Ccdc180, E230016M11Rik, Eif2b4, Eif2b5, Eif3c, Eif3h, Elovl7, Eras, Erbb4, Esrp1, Eva1c, Fam217b, Fance, Fau,
Fgg, Fhl1, Fli1, Flot2, Fosl2, Frem1, Ftcd, Fzd6, Gabra2, Gid4, Gimap6, Gltp, Glud1, Gm10034, Gm10392, Gm10421, Gm10700, Gm13238, Gm17494, Gm2381, GM3601, Gnaq, Gng4, Gpr101, Gpr12,
Gpr34, Gtf2f1, Gucy1a2, Hacd3, Hamp, Hao2, Herc2, Hgs, Hmgb3, Hoxa2, Hras, Ier2, Impa1, Inpp5b, Insyn2b, Irf7, Itga2b, Kank2, Kcnj10, Kdelr2, Khdrbs3, Kis2, Kitl, Kndc1, Krtap19-9b,
Lamb1, Llgl1, Lsm1, Lsm14b, Lxn, Magoh, Maml1, Man2b1, Map2k1, Mapk7, Mat1a, Mchr1, Med31, Meis2, Micall1, Mphosph6, Msmb, Myl12b, Myl2, Mzb1, Nags, Nanp, Napsa, Nek5, Nmral1,
Nol3, Nr0b2, Nsmce3, Nsun2, P3h4, Pam16, Parp2, Pcca, Phactr2, Phf1, Phf8, Pigc, Pik3cg, Plpp5, Plxna1, Pmel, Pnkp, Pomt1, Prelp, Prl3b1, Prl7d1, Prl8a1, Prl8a2, Prpf38b, Prps2,
Psmc3ip, Ptcd2, Pxdc1, Qprt, Rabgef1, Rad23a, Ramac, Rcor2, Rdh10, Rdx, Rhcg, Rimbp2, Rrm1, Sall4, Samd4b, Sar1a, Sart3, Scrn2, Sdf2, Serpinb12, Serpinb6c, Serpinf2, Sftpd, Sh3bgrl3, Six6,
Skic2, Slc18a3, Slco1c1, Slfn8, Smpdl3b, Snrpd2, Snx5, Spin1, Spock1, Sppl2a, Sprr2f, Spryd4, Srrt, St8sia2, Stmn2, Strap, Stx4a, Supt5, Synpr, Tagap1, Tal2, Tbx6, Tcl1b4, Tectb, Th,
Them7, Thsd7b, Tmc1, Tmem14c, Tmem218, Tmem41a, Tmem82, Tmprss5, Tpbpb, Tra2b, Trmt112, Tsen54, Tuba1b, Tubb2a-ps2, Ubqln2, Uox, Vdac2, Vmn2r10, Vti1a, Wnt8b, Xpnpep2, Zfp282, Zfp286it, Zfp719, Zfp418

Down-regulated or lower (300):
1700001G17Rik, 1700023D09Rik, 1700110I01Rik, 1810058N15Rik, 2810404M03Rik, 2900017F05Rik, 3021401N23Rik, Abhd18, 4833419A21Rik, Rlig1, 4930466I24Rik, 4930480K02Rik, 4930556N09Rik, 4930578I06Rik, 5430416B10Rik, 5830448L01Rik, 6430501K19Rik, S100a7l2, 9230110I02Rik, A130006I12Rik, A130078K24Rik, A230072C01Rik, A230083N12Rik, A430005L14Rik, Abcb10,
Abhd11, Ace, Adamts19, Adcy4, Adgra2, Adsl, Alpk3, Alpl, Ammecr1, Ankle1, Aox4, Ap1b1, Aprt, Arhgap36, Arhgdib, Arhgef40, Arl8b, Armc10, Arnt2, Asb2, Asf1b, Atoh8, Atox1, Atp6v1e1, AU015536,
AU015680, AW061096, AW556556, BB045044, BB086117, Bpifb2, Bri3bp, C1ra, C80993, Ca3, Camta2, Ccdc88c, Ccl9, Ccnk, Ccr1l1, Cdh11, Cdh6, Cep57, Ces4a, Chchd2, Chn1, Ciao2a, Cic, Clnkos, Clp1,
Clstn1, Cpeb1, Csnk1d, Cwh43, Cyp26a1, D1Ertd646e, D5Wsu148e, D930002L09Rik, Dazap2, Dcdc2a, Ddx55, Dhodh, Dhx15, Dlc1, Dlg1, Dmrt2, Dnah2, Dntt, Dr1, E130107B13Rik, Edem2, Ednrb, Efcab12, Ei24, Emc4,
Esyt2, Etfb, Fabp6, Fam131a, Fam50b, Fbxl14, Fbxo7, Fbxo8, Fgl1, Fkbp8, Foxd2, Foxf1, Ftl1, Fundc1, Fxr2, Fzd7, Galc, H3f5, Gm15122, Zfp469, Eif1ad6, Gm4274, Gm5547, Gm8801, Gm9706,
Gpn3, Gpr155, Gpr83, Grin2d, Gstp1, H2-Ea, Hap1, Hmces, Hnmt, Hnrnpa0, Ifi27, Ifitm1, Ino80, Irf5, Kcnab3, Kcnj14, Kcnv2, Kdelr1, Klrb1c, Krtap3-1, Krtcap2, Lgals6, Lhx8, Lmo7, Lrfn4,
Lrrc2, Lrrc42, Lrrc66, Lsm12, Lsm7, Lypd1, Lzts3, Mad2l1bp, Mageh1, Mal, Manea, Mbl1, Mc2r, Mc3r, Mesp2, Mettl1, Mettl17, Mfsd6l, Mid1ip1, Mid2, Mkrn2, Mlxipl, Mrpl48, Mrpl57, Ms4a15,
Mtif2, Myrip, Nabp2, Nap1l2, Ncln, Ndufa9, Nle1, Nnat, Nop53, Npdc1, P2rx7, Pabpc5, Panx1, Papln, Paqr4, Pard6g, Parl, Pars2, Pate4, Pcdhb6, Pdyn, Peg3, Pik3r2, Pitpnm2, Pkia,
Pkig, Pla2g4c, Plekhm1, Pnliprp1, Ppfibp1, Ppm1g, Ppme1, Pram1, Prdx1, Prkn, Prph, Ptbp2, Ptgdr, Rapgefl1, Rasl11b, Rbpj, Rbpms2, Rdh16, Rfx1, Rhbdd2, Rhox5, Ric8a, Rnase2b, Rnf215, Rpl23a,
Rpl35a, Rps6ka2, Rras2, Rwdd2a, Rwdd3, Sack1f, Samt3, Sap30l, Scarb1, Scyl1, Sec61g, Sectm1b, Sell, Serpinb1a, Shisa2, Shisa7, Shq1, Slc9a1, Slco6b1, Smarce1, Smpd2, Smpdl3a, Sncaip, Snx3, Soat2,
Srgn, Srp54a, Srst, St6gal1, Stk10, Strn4, Susd4, Svep1, Syne2, Synrg, Syt14, Syt5, Taco1os, Tbcd, Tlnrd1, Tmc4, Tmc6, Tmem236, Tmigd1, Treml1, Trim28, Fam98a, Tspyl4, Tubgcp3, Ube2w,
Ubl3, Uchl3, Usp21, Usp29, Usp38, Utp3, Vmn1r48, Vmn1r49, Vmn2r129, Vstm5, Wfikkn2, Wnt3a, Wsb1, Xylb, Yeats4, Yipf4, Yipf7, Zbtb17, Zbtb40, Zfp395, Zfp410, Zfp428, Zp1, Zranb2, Zswim2
